# Atac-Seq Vivo Immune Zika GSE123541 1

Organism: Homo sapiens
Source: Enrichr library RNAseq Automatic GEO Signatures Human
Set type: genes differentially expressed between conditions of a GEO RNA-seq study

Up-regulated or higher (250):
ABCA2 ABHD15 AC006978.6 AC141586.5 ADA ADAM19 ADGRG5 AEBP1 AFF3 AHI1 ALOX5AP AMIGO2 APP ARMC5 ASPNAT ATOSA ATP13A2 ATP2A3 AUTS2 BCL11A BCL7A BLK BLNK C12orf75 CAPN15
CARD11 CARMIL2 CBFA2T3 CCDC183 CCDC186 CCDC50 CD2AP CD320 CDCA7L CEP68 CIB2 CLEC4C CMKLR1 COBLL1 COL26A1 CRIM1 CSNK1E CTNS CUEDC1 CUX2 CXCR3 CYB561A3 DAAM1 DAB2 DACH1
DCHS1 DCK DDIT4 DERL3 DLGAP3 DNASE1L3 DSN1 DUSP5 EMILIN1 ENPP2 EPHA2 EPHB1 ERN1 ETS1 FAABTP FCHSD2 FLNB FLT3 FMNL3 FZD3 GAS6 GGA2 GNG7 GOLGA8A GOLGA8B
GPATCH11 GPM6B GPX7 GRAMD1B GUCY2D GZMB HIGD1A HLA-DOA HLTF HMGN1 HS3ST1 HS3ST3B1 IDH3A IGHM IGKC IL18R1 IL3RA INF2 IRF4 IRF7 IRF8 ITM2C JCHAIN KAT2A KCNA5
KCNK17 KCTD5 KIRREL3 KPTN LAMP5 LGMN LILRA4 LIME1 LLGL2 LRP5 LRP8 LRRC26 LTB LTBP3 LTK LY9 MAGED1 MAP1A MAPKAPK2 MARCHF9 MCM6 MCOLN2 MDC1 MDN1 MGLL
MMP15 MMP23B MTMR1 MYB MYBL2 MYO9A MZB1 NAA40 NECTIN1 NEK8 NIBAN3 NIPA1 NOTCH4 NPC1 NRP1 NUCB2 NUDT17 OFD1 P2RY6 PACSIN1 PAIP1 PALD1 PAPLN PARP10 PDCD4
PDXP PEBP1 PFKFB2 PLD4 PLVAP PMEPA1 PMP22 PNOC POLB POMGNT1 PPM1J PPP1R14B PPP1R16B PRAG1 PRMT7 PRXL2A PTCRA PTGDS PTMS PTPRCAP PTPRS RAB15 RECQL5 RHEX RHPN1
RMDN3 RP11-203M5.6 RP11-248C1.3 RP11-330H6.5 RPP25 RUBCNL RUNX2 SCAMP5 SCN9A SCT SDHAF3 SEL1L3 SELENOS SEMA5A SEPTIN1 SEPTIN11 SERPINF1 SERPINF2 SETBP1 SFMBT2 SHD SIDT1 SIGLEC6 SLA2 SLAMF7
SLC12A3 SLC15A4 SLC2A1 SLC38A1 SLC4A3 SLC7A11 SLC7A5 SMC6 SMIM5 SMPD3 SNX9 SPHK1 SPIB SPNS3 SRPX ST3GAL4 ST6GALNAC4 STAMBPL1 STMN1 STRBP TARBP1 TBC1D4 TCF3 TCF4 TCL1A
TEX2 TIFAB TLR10 TMEM8B TNFRSF21 TP53I13 TPM2 TRAF4 TREML2 TRIP6 TSEN54 TSPAN13 TSPAN3 TSPYL2 UCK2 UGCG USP11 VEGFB WDFY4 YPEL1 ZDHHC14 ZDHHC17 ZFAT ZNF775 ZNRF2

Down-regulated or lower (250):
CSF1R, ARRB1, AMPD2, ADAM15, CLEC12A, TKT, AHR, MEFV, CYFIP1, TMEM167A, DENND1A, TNFRSF1B, EVI2A, ARHGEF40, IL6ST, LYZ, NFIC, ASAH1, MS4A7, KLF3, IMPDH1, ANXA2, MLKL, TLR2, PELI1,
KDM1B, CD48, COTL1, ZNF385A, RAB31, FCN1, RAB24, ARRDC4, RCBTB2, PSTPIP1, ZYX, MAP3K3, NAIP, FYN, SMAP2, LILRB3, S100A8, PLBD1, ACTN1, LILRA6, SNX30, FBXL5, ZFAND5, RASSF3, UBXN11,
CD300LF, ATP11A, HRH2, NACC2, LGALS3, PDP1, ARHGAP26, SLC7A7, GLUL, SPIDR, RAB3D, TLR4, HCK, CPPED1, STAB1, CASP4, RALB, LMO2, DPYD, NCF2, CFP, ENTPD1, PPT1, IFITM3, RASSF4,
CPD, ITGAX, SERPINB1, TSPO, MICAL2, LRRK2, BST1, GPCPD1, CSF3R, S100A9, P2RX7, FRAT2, SLC25A37, C9orf72, RXRA, PLXDC2, RTN3, ZFP36L1, HIPK3, HACD4, SPI1, PRAM1, ITGA5, UBE2D1, SAT1,
LST1, CAMKK2, DENND10, TTYH3, LCP2, IRF5, TIMP1, AOAH, CD33, CAPN2, ID2, CREG1, PADI4, TMEM131L, DMXL2, CREB5, PYGL, SDCBP, ZDHHC20, BLVRB, PRKACA, TBXAS1, CLEC7A, MYO1G, NLRP3,
CLEC4A, CD163, GASK1B, VCAN, MPP1, CAST, MNDA, OSCAR, GBP2, STK17B, AP1S2, GAS7, GLTP, PTAFR, LILRB2, CDC42EP3, BACH1, CD1D, LRRC25, PAK1, CCR1, TNFAIP2, PARP8, APLP2, SLA,
MSN, CD55, ST8SIA4, SIGLEC14, DOK3, CPEB4, CTSH, CD300E, SLC8A1, AGPAT3, ANXA5, IFNGR2, GSAP, GIMAP4, SLC6A6, PTPN12, CARD16, SIGLEC9, AGTPBP1, PXN, IFNGR1, RASGRP4, ATP2B1, SIRPA, ITGB2,
CX3CR1, CD302, VASP, SCPEP1, TIAM1, KCNQ1, BLVRA, FNDC3B, SLC24A4, ACSL1, ANPEP, SCIMP, ANXA1, NFAM1, IFI30, ZBTB7B, SQOR, FCGR2A, PELI2, PLXNC1, SULT1A1, IL1RN, AIF1, SERPINA1, SLC11A1,
CD36, LY86, FGR, SSH2, TIMP2, LYST, BNIP3L, CD14, CD86, SORT1, POU2F2, STX11, CD93, SLC2A3, CTSA, ICAM3, OGFRL1, TNFRSF10B, USP3, ADAP2, HK1, FPR1, GCA, FGL2, TBL1X,
BCL6, CEBPD, ASAP1, HPSE, LILRA1, WARS1, CPVL, PLXND1, IRAK3, IL17RA, ARAP1, CTSS, CASP1, FYB1, PLEKHO2, LRP1, VMP1, MEGF9, AGTRAP, LILRA2, RHOQ, DYNLT1, GLIPR2, C19orf38, C5AR1

Study: GSE123541
